CPC012 NEU 24H-BRD-K93760529-10.0
Homo sapiens, Enrichr library LINCS L1000 Chem Pert

Set type: genes differentially expressed after treatment with a drug or compound
Resource: https://clue.io/

Up-regulated or higher (45):
AASS, ABHD4, ADAMTS8, AGER, AKAP13, AKR7A3, ANXA7, ARHGAP28, ASPN, CASP1, CCP110, CCR1, CLCNKB, CNPY3, COCH, CTF1, CTRB2, CYTH1, DNAJB2, DTNA, GAPDH, GNL3L, GOLGA2, HAVCR1, HMOX1,
IFNW1, IL16, INF2, ING1, ITGA2, JPT2, KCNF1, KLHL35, LHX1, MAT2A, NR4A3, PPFIBP2, PPIA, PRR5, PTPN21, SLC25A4, SNHG20, TBC1D1, XK, ZNF10

Down-regulated or lower (34):
- AP1S1 (adaptor related protein complex 1 subunit sigma 1)
- AP1S2 (adaptor related protein complex 1 subunit sigma 2)
- APMAP (adipocyte plasma membrane associated protein)
- APOC4 (apolipoprotein C4)
- BRCA2 (BRCA2 DNA repair associated)
- BTG3 (BTG anti-proliferation factor 3)
- C6orf62 (chromosome 6 open reading frame 62)
- CACNB1 (calcium voltage-gated channel auxiliary subunit beta 1)
- CALM1 (calmodulin 1)
- CCDC25 (coiled-coil domain containing 25)
- CDC14B (cell division cycle 14B)
- CHCHD7 (coiled-coil-helix-coiled-coil-helix domain containing 7)
- CNTLN (centlein)
- COL10A1 (collagen type X alpha 1 chain)
- CRB1 (crumbs cell polarity complex component 1)
- DYNLL1 (dynein light chain LC8-type 1)
- EPHX2 (epoxide hydrolase 2)
- ESRRA (estrogen related receptor alpha)
- GNAQ (G protein subunit alpha q)
- GRB10 (growth factor receptor bound protein 10)
- H2BC8 (H2B clustered histone 8)
- HERC6 (HECT and RLD domain containing E3 ubiquitin protein ligase family member 6)
- MYL9 (myosin light chain 9)
- PRKACA (protein kinase cAMP-activated catalytic subunit alpha)
- SBSPON (somatomedin B and thrombospondin type 1 domain containing)
- SLC25A16 (solute carrier family 25 member 16)
- SLC35F2 (solute carrier family 35 member F2)
- SLC35F6 (solute carrier family 35 member F6)
- TJP1 (tight junction protein 1)
- TMEM230 (transmembrane protein 230)
- WDR26 (WD repeat domain 26)
- ZNF79 (zinc finger protein 79)
- ZSCAN18 (zinc finger and SCAN domain containing 18)
- ZSCAN2 (zinc finger and SCAN domain containing 2)
